# BRD-K57282030_JW-7-24-1_A549_24_h_3.33_um

Organism: Homo sapiens
Source: Harmonizome dataset LINCS L1000 CMAP Signatures of Differentially Expressed Genes for Small Molecules
Set type: small molecule perturbation
Association: gene-small molecule associations by differential expression of gene following small molecule perturbation
Measurement: gene expression by L1000 assay

Increased expression (65):
- ANPEP (alanyl aminopeptidase, membrane)
- CITED2 (Cbp/p300 interacting transactivator with ED-rich tail 2)
- CAV2 (caveolin 2)
- CHGB (chromogranin B)
- TCF7L2 (transcription factor 7 like 2)
- KCTD12 (potassium channel tetramerization domain containing 12)
- TRIM2 (tripartite motif containing 2)
- CYP1B1 (cytochrome P450 family 1 subfamily B member 1)
- NT5E (5'-nucleotidase ecto)
- SYBU (syntabulin)
- NR3C1 (nuclear receptor subfamily 3 group C member 1)
- BID (BH3 interacting domain death agonist)
- SFRP1 (secreted frizzled related protein 1)
- VCAN (versican)
- PSD3 (pleckstrin and Sec7 domain containing 3)
- DPYD (dihydropyrimidine dehydrogenase)
- TFPI (tissue factor pathway inhibitor)
- MT1F (metallothionein 1F)
- TMT1A (thiol methyltransferase 1A)
- RNF128 (ring finger protein 128)
- MAOA (monoamine oxidase A)
- CST3 (cystatin C)
- RTN1 (reticulon 1)
- MT1G (metallothionein 1G)
- GNAI1 (G protein subunit alpha i1)
- PLSCR4 (phospholipid scramblase 4)
- EEF1A2 (eukaryotic translation elongation factor 1 alpha 2)
- UGDH (UDP-glucose 6-dehydrogenase)
- CREB3L2 (cAMP responsive element binding protein 3 like 2)
- MDFIC (MyoD family inhibitor domain containing)
- MT1E (metallothionein 1E)
- DMD (dystrophin)
- PLSCR3 (phospholipid scramblase 3)
- MYOF (myoferlin)
- DEPP1 (DEPP autophagy regulator 1)
- GNAQ (G protein subunit alpha q)
- LGALS3 (galectin 3)
- FLRT2 (fibronectin leucine rich transmembrane protein 2)
- MT1H (metallothionein 1H)
- MSLN (mesothelin)
- SYT17 (synaptotagmin 17)
- IRS2 (insulin receptor substrate 2)
- NID1 (nidogen 1)
- ROBO1 (roundabout guidance receptor 1)
- MT1HL1 (metallothionein 1H like 1)
- IQGAP1 (IQ motif containing GTPase activating protein 1)
- TGFBR2 (transforming growth factor beta receptor 2)
- WNT5A (Wnt family member 5A)
- ZNF185 (zinc finger protein 185 with LIM domain)
- RIN2 (Ras and Rab interactor 2)
- TFPI2 (tissue factor pathway inhibitor 2)
- MT1X (metallothionein 1X)
- RFTN1 (raftlin, lipid raft linker 1)
- COLEC12 (collectin subfamily member 12)
- 1060P11.3
- PLCB1 (phospholipase C beta 1)
- LEPR (leptin receptor)
- SNAP25 (synaptosome associated protein 25)
- BTG1 (BTG anti-proliferation factor 1)
- IGFBP5 (insulin like growth factor binding protein 5)
- SOX4 (SRY-box transcription factor 4)
- SULT1A1 (sulfotransferase family 1A member 1)
- DUSP4 (dual specificity phosphatase 4)
- HTATIP2 (HIV-1 Tat interactive protein 2)
- MT2A (metallothionein 2A)

Decreased expression (44):
AMD1, ASNS, ATF3, AURKA, BAG2, CALML3, CCL19, CD69, CDC42, CKLF, CSRP2, CXCL14, CXCR4, DHRS2, DLK1, FHL1, GAL, GCH1, GEM, HSPB8, IGKC, INAVA, MAPK13, MBP, MNAT1,
MYLK, NTRK2, PCK2, PHGDH, PITX1, PLAC8, PRDX2, PTGDS, RGS1, S100A2, S100A7, SGCB, SPINK5, SPRR1A, TARP, TARS1, TNC, TYRP1, VCAM1
